Set: Nascent-Seq Drb-Treated Untreated U2Os GSE105815 1
Species: Homo sapiens
Database: Enrichr library RNAseq Automatic GEO Signatures Human
Study: GSE105815
Set type: genes differentially expressed between conditions of a GEO RNA-seq study

Up-regulated or higher (250):
ABI3BP, AC004057.1, AC004980.10, AC006014.8, AC074367.1, AC096664.1, ACP1, ADAM21, ANO5, AP5M1, APOLD1, APPBP2, ARID4A, ARIH1, ARMH1, ATP5IF1, ATP5MC3, BCCIP, BFAR, BLZF2P, BP-21264C1.1, BTF3L4, BTG2, BTLA, C11orf71,
C18ORF21, C2orf69P1, CBY1, CCDC17, CCDC59, CCDC62, CCT5P1, CDKL4, CDKN1B, CHMP1B, CIBAR1, COCH, COMMD3, COPS5, COPZ1, COX6A1, CSNK1A1, CSTF3, CTSK, CWC15, DDB2, DDX39B, DDX47, DIPK1A, DNAJA2,
DNAJB7, DNAJC2, DPH5, DRC9, DYNLT2, ECHDC1, EHF, ELAC1, ENC1, ENDOU, FAM111A, FAM13C, FAM169A, FANCF, FXR1, FYTTD1P1, GATM, GCNA, GLA, GLUD1P3, GNGT1, GPR61, H1-12P, H2AJ, H2BC14,
H2BC21, H2BC7, H3C10, H4C15, HCG27, HEXB, HINT2, HMGB3P18, HNRNPA3, HNRNPC, HOXA2, HSD17B7, HSD17B8, IGFL1P1, IMPG2, IREB2, ITGB8, ITIH2, JAKMIP2, KCND3, KCNMB3, KLHL2, KLRA1P, KMT2E, KNOP1P5,
KRR1, KRT10, LDAH, LDLRAD4, LETMD1, LGALSL, LNP1, LSM5, LSM8, MAGOHB, MANSC4, MAP3K19, MASP2, MBIP, MCMDC2, MDH1, MDM2, MED31, METTL23, MFSD11, MGAM2, MLLT11, MRPS18C, MTHFD2L, NDUFA5,
NDUFB4, NDUFV2, NFE2L3, NIM1K, NIP7, NKAPD1, NLRP2B, NPR3, NSMCE3, NUDCD2, OR4N3P, OSBPL10, PAFAH1B2, PDCD2, PEX12, PFDN5, PFN4, PGBD3, PIK3R3, PKD1L3, PLK2, PMPCB, PPP4R3B, PRR13, PRSS12,
PSMA2, PSMC6, PTEN, PYURF, RAB39A, RAB6C, RANBP6, RASSF4, RBKS, RBM7, REEP5, RFPL4AP5, RNASEH1, RNF43, RNF7, RP1-34B20.21, RP1-34B20.4, RP11-241F15.1, RP11-286N22.8, RP11-410L14.1, RP11-428P16.3, RP11-437B10.1, RP11-446E9.1, RP11-466G12.2, RP11-468O2.1,
RP11-745A24.1, RP11-835E18.4, RP4-738P11.4, RPA3, RPL13AP3, RPL21P121, RPL37, RPL9, RPS19BP1, RPS27L, RPS29, RPS5P3, RRM2B, RTRAF, RUMY1, SAP18, SCD, SEC61G, SERF1B, SERTAD4, SESN3, SGK1, SGK2, SLC22A1, SLC25A24,
SLC2A14, SLFN12, SMIM10L1, SMNDC1, SNCA, SNRPG, SOX2, SRP19, SRR, SRRM1, SRSF8, STAP1, STPG4, STX8P1, SUB1, TARDBP, TATDN1, TBCEL, TBR1, TCF4, TCHH, TIGD2, TIGD6, TP53INP1, TPI1P2,
TRIM59, TRIM66, TSLIG2, TSN, TUBA1A, UBE2H, UCP2, VMA12, VTI1A, WASHC2EP, WNT11, ZBED11, ZBED6, ZBTB6, ZMAT3, ZMYND12, ZNF23, ZNF24, ZNF606, ZNF658B, ZNF75A, ZNF860, ZSCAN31, ZXDA, ZXDB

Down-regulated or lower (249):
AARS1, ABCA5, ABLIM2, ABTB1, AC096949.1, AC255361.1, ACTR5, ADM5, AHDC1, AHNAK2, AKAP1, ANGPTL2, ANKRD30BL, ARAP3, ARHGDIA, ARMCX2, ARRDC2, ARVCF, ASB13, ATG2A, B4GALNT1, B4GALNT3, BEGAIN, BGLAP, BRAT1,
BRD3, BRPF3, BTBD9, C8orf82, CA2, CAMKK1, CAMTA1, CAPN5, CARNMT1, CBX2, CCR1, CD44, CD58, CDC42EP1, CDR2L, CELSR2, CEP295NL, CHKB-CPT1B, CHST1, CHST2, CLPB, CNNM3, COL11A2, COL13A1, CROCC,
CRTC1, CSF1, CSPG4, DACT1, DAGLA, DCHS1, DDX54, DERL3, DGKD, DHRS3, DNM1P51, DTX1, DUS3L, EEPD1, EFEMP1, EGFR, EHD4, EMB, EN2, ENDOD1, EPAS1, EPHB3, EVA1A, FAM157A, FAP,
FAT2, FBXW5, FGFRL1, FLYWCH1, FOXP3, FSCN1, GAK, GAS2L1, GFPT2, GPAM, GPER1, GPR176, GPR20, GPRIN1, GPSM1, GRIN2C, GTF2IP13, H2BC18, HDAC6, HELZ2, HGH1, HIC2, HK2, HOXB8, HS6ST1,
IGSF3, IGSF9B, IL1R1, ISOC2, ITGB3, JCAD, KCNK12, KCNK5, KCTD15, KIF21B, KIF3C, LILRB3, LINGO3, LLGL1, LRCH4, LRFN4, MADD, MAFF, MAFK, MAN1B1, MAN2A2, MAP3K6, MC1R, MCF2L, MEPCE,
MFAP3L, MICAL2, MICALL2, MIER2, MKNK2, MOCS1, MPP3, MTMR1, NAGA, NDRG1, NDST2, NECAB2, NEURL4, NFATC1, NIBAN2, NOG, NOTCH1, NPEPL1, ONECUT2, OR11H13P, OR2W3, OSGIN1, PAX9, PC, PCDH1,
PDE4A, PDGFRB, PDLIM7, PEG3, PFKP, PHC1P1, PITPNM1, PLAU, PLAUR, PLEC, PLEKHF1, PLPP3, PLXNA1, PLXND1, PMF1, PNMA6A, PNPLA2, POLE4, POLR2A, POM121B, POU3F3, PPIP5K1, PROB1, PROSER2, PRR22,
PRR5-ARHGAP8, PTBP1, PTPRU, PWWP2B, PXDN, PXN, RALGDS, RASD2, RBPMS2, RFTN1, RGL4, RHOT2, RP11-157L3.11, RP11-958N24.1, RP5-1187M17.10, RPS6KA4, RTN4R, SACS, SAP25, SBNO2, SCN5A, SERPINA1, SH3GLB2, SH3TC1, SHROOM1,
SIRPA, SKI, SLC25A22, SLC25A37, SLC29A1, SLC45A4, SLC4A3, SLC6A15, SMARCB1, SNPH, SPECC1L-ADORA2A, SRCAP, SRPX2, SYNGR1, SYTL3, TAFA5, TAMALIN, TAP2, TEAD4, TELO2, TENT5C, TEP1, THBS1, TIMP3, TMEM109,
TMEM151A, TNIP2, TPCN1, TRAK2, TRPC3, TTLL12, TUBB3, TUBB4B, UBQLN4, UBTF, ULK3, UNC5B, UQCC2, VPS37C, WBP1L, WT1, ZBTB45P2, ZC3H4, ZNF518A, ZNF646, ZNF710, ZNF853, ZP1, ZSWIM4
